Set: Prkaca knockout mouse GSE20984 sample 2058
Species: Mus musculus
Database: Enrichr library Gene Perturbations from GEO
Study: GSE20984
Set type: genes differentially expressed after knockdown, knockout, mutation or overexpression of the named gene
Resource: http://www.ncbi.nlm.nih.gov/geo/

Up-regulated or higher (382):
4930453N24Rik, Acaca, Acadm, Aco2, Actn2, Actr1a, Adipoq, Ahnak, AI314180, Alad, Alas1, Aldh2, Aldh6a1, Aldoa, Alpk3, Amfr, Angptl7, Ankrd2, Aoc3, Apod, Arl8a, Arrdc4, Asb8, Atosa, Atp1b1,
Atp5f1a, Atp5f1b, Atp5f1c, Atp5mc2, Atp5mc3, Atp5mf, Atp5mj, Atp5pf, Atp6v1e1, Atp6v1g1, Atxn2, Axl, Bag1, Bag3, Bcl6, Bhlhe40, Btbd1, Bzw2, Camk2b, Cav1, Ccdc3, Ccn2, Cct4, Cd99l2, Cdk2ap1,
Cdv3, Celf2, Cenpb, Cercam, Cetn3, Cfb, Cfd, Chad, Chchd10, Chp1, Cirbp, Ckmt2, Clip4, Coch, Cops3, Cops4, Cops6, Cox10, Cox4i1, Cox5b, Cox6b1, Cox7a1, Cox7c, Coxfa4, Cryab,
Csrp3, Cst3, Cul3, Cyb5r1, Cygb, Cyp2f2, Cyth3, Dazap2, Dbndd2, Dcn, Ddrgk1, Ddx39b, Ddx3y, Des, Dgat2, Dhrs7, Dmwd, Dnaja4, Dtna, Dtnbp1, Dynlt3, Ech1, Eef1a2, Eef1g, Eif3f,
Eif3g, Eif3l, Eif4h, Eif5, Emp1, Eno3, Entpd4, Epdr1, Erich5, Etfa, Fam53a, Fbln1, Fermt2, Fmod, Fntb, Foxn3, Fxyd6, Ggnbp2, Ghitm, Ghr, Ginm1, Glg1, Got2, Gpc1, Gpx3,
Grina, Grsf1, Gsta3, Gsto1, Gucd1, H1f2, H2ac20, H3f3b, H4c8, Hba-a1, Hbb-bt, Herpud1, Hint1, Hp, Hp1bp3, Hsd11b1, Hsp90ab1, Hspa9, Hspb6, Hspb7, Htatsf1, Idh3g, Ifi27l2a, Immt, Inmt,
Ipo13, Irf2bpl, Irgm1, Isca1, Bri3, Jtb, Kif1b, Klf6, Klf9, Klhl21, Kpna3, Lep, LHFP, Lmna, Lmo4, Lpl, Lrg1, Lyve1, Maf1, Map2k3, Mast2, Mbnl1, Mbnl2, Mdh2, Mef2c,
Mfge8, Mfn1, Mfn2, Mgst3, Micu2, Mkln1, Mllt11, Morf4l1, Mrpl20, Mrpl28, Mrpl33, Mrps12, Mrps30, Mt1, Mtdh, Mustn1, Myl12b, Myl4, Myoc, Myom1, Myoz2, Nap1l4, Ndrg2, Ndufa2, Ndufa5,
Ndufa6, Ndufa7, Ndufb10, Ndufb3, Ndufb6, Ndufb8, Ndufb9, Ndufs3, Ndufs6, Ndufv1, Ndufv2, Ndufv3, Neurl1a, Nfib, Nfix, Nme2, Npm1, Nrap, Nrdc, Nrip3, Nuak1, Nudt7, Oaz1, Odc1, Olfml3,
Opn1mw, Osbpl9, Pbxip1, Pcbp2, Pdha1, Pdhb, Pdlim1, Per1, Perm1, Pex39, Pf4, Pfdn2, Pgam2, Pgp, Phlda3, Phtf2, Pim3, Pja2, Pla2g12a, Plec, Plin4, Plpp3, Pnpla2, Pon2, Popdc3,
Ppm1a, Ppp1r2, Prelid3b, Prelp, Prkar1a, Psg23, Psma2, Psma3, Psmb3, Psmb4, Psmb6, Psmc1, Psmc2, Psmc4, Psmd4, Psmd7, Psmd8, Psme4, Ptgis, Ptp4a2, Ptpn11, Rab11b, Rab11fip5, Rab28, Rcsd1,
Retreg1, Rgcc, Rhbdl2, Rheb, Riok3, Rnf10, Rpl12, Rpl23a, Rpl27, Rpl28, Rpl3, Rpl30, Rpl31, Rpl34, Rpl35, Rpl35a, Rpl36al, Rpl37, Rpl37a, Rpl38, Rpl3l, Rpl9, Rps13, Rps16, Rps19,
Rps20, Rps21, Rps24, Rps25, Rps27, Rps27l, Rps4x, Rps6, Rps7, Rtraf, Sccpdh, Scd1, Selenos, Serinc1, Serpina3n, Serpinb6a, Serpinf1, Serping1, Sh3rf2, Slain2, Slc20a2, Slc25a28, Slc2a4, Slc6a6, Sln,
Smad4, Smarca2, Smtnl1, Snapin, Sod1, Sod2, Spop, Sptb, Sqstm1, Sspn, St3gal6, Stard7, Stt3b, Suds3, Sun2, Sypl1, Tcap, Thap4, Thbs2, Timm17a, Timm8b, Timp2, Tle5, Tmbim4, Tmem242,
Tnxb, Tpm2, Tpm3, Trf, Trim54, Tsc22d3, Ttc13, Tulp4, Twf2, Txnip, Uaca, Ubxn1, Uchl1, Ugp2, Upf2, Uqcc2, Uqcr10, Uqcrb, Uqcrc2, Uqcrh, Urod, Usp13, Utp11, Vldlr, Wbp1l,
Wbp2, Wsb2, Ybx3, Ypel3, Zcrb1, Zfand3, Zfas1

Down-regulated or lower (218):
Col1a1, Dpp8, Ly6a, Tgfbr2, Calm3, Samd9l, Grn, Mmp2, Lbp, Igfbp4, Col6a1, Pvalb, Smim14, Lyz1, Ttn, Prkacb, Actg2, Atp6ap1, Tnnc1, Myoz1, Ddit4l, Efemp2, Ptma, Ndufa13, Thbd,
Atp5mc1, Grk2, Mylpf, Fth1, Tmbim6, Tcea3, Emb, Actb, Hmgcs1, Actr3, Tecr, Tpm1, Rps2, Tgm2, Lce1c, Ctnnb1, Ubb, Sparc, Krt10, Marcks, Tuba1b, Lgmn, Ptn, P4hb, Satb1,
Timp1, Pkm, Rps12, Mif, Sfrp2, Acta1, Hk2, Med28, Ppic, Acan, Lyz2, Rps9, Prkaca, Arpc3, Anxa5, Eeig1, Acta2, Fstl1, Cd164, Vegfa, Atp2a1, Ramp2, Coa3, Olfml2b, Anxa2,
Sat1, Man2b1, Prss35, Park7, Bgn, Ppp1r27, Dynll1, Col5a1, Mmp14, Igfbp5, Sem1, Krtap5-1, Ppp1r3c, Id4, Cstb, Idh2, Lgals1, Pgm2, Aebp1, Chi3l1, Xirp1, Ibsp, Tceal5, Vim, Pdlim3,
Jpt1, Rplp1, Sgk1, S100a4, Tpi1, Abra, C3, Eno1, Cxcl13, Ckb, Twsg1, Lsp1, Ostc, Lgals3, Aqp1, Lrrc15, Atp6v1b2, Zeb2, Morf4l2, Mybpc2, Ctsk, Tubb5, Comp, Ppp3r1, Ankrd1,
Rpl23, Col1a2, Calm2, Fbn1, Slpi, Hmgn2, Ky, Ly6c1, Cox6a2, Scara3, Myh9, Pkia, Ctsb, Sp7, Rab2a, Gja1, Srgn, H2-Ab1, Myl2, Anxa3, Tnc, Tax1bp3, Atp12a, H2-Aa, Bglap,
Rps14, Ppp1r14c, Nme1, Nfe2l1, H2-Eb1, Asb2, Pde4dip, Myh1, Ca3, Col6a2, Prnp, Loricrin, Laptm5, Actn3, Ctss, Mmp13, Litaf, Hr, Mmp9, Trim72, B2m, Ccl8, Pdpn, Nrep, Pi16,
Gstp2, Col3a1, Itpr1, Cd74, Gpx1, Nptn, Lum, Ywhaq, Clec2d, Tmod4, C1qc, Scara5, Tnnt1, Actn1, Grb10, Tnni2, Klf3, Bglap2, Myl3, Fhl1, C1qb, Psap, Mtch1, Pcolce2, Arl6ip1, Npc2,
Rps3a1, Loxl1, Spon2, Tnnc2, Col2a1, Rps26, Tnfrsf12a, Coro1c, Spp1, Sh3bgrl3, Bglap3, Adgre1, Mettl21c, S100a11, Ecm1, Krtap19-4, Prr13
